Gene set: Folic acid_SHP-77
Species: Homo sapiens
Database: Harmonizome dataset Tahoe Therapeutics Tahoe 100M Perturbation Atlas
Description: Folic acid perturbation in SHP-77 cell line (Tahoe Therapeutics)
Set type: drug perturbation
Association: gene-drug perturbation associations by differential expression of gene following drug perturbation
Measurement: gene expression by RNA-seq

Increased expression (100):
PDE10A, NALF1, NRG1, DOCK5, ADARB2, SNTG1, MDGA2, PITPNC1, SMOC1, RIMS2, TENT5A, PCBP3, SGIP1, PELI2, SMYD3, RPTOR, RPH3AL, LSAMP, KCNMB3, VPS13B, NBEA, VGF, ZBTB20, AUTS2, KIF26B,
KCTD8, STXBP5, EFNA5, ST18, COL22A1, AOPEP, SDK1, CACNA2D1, PDE4D, ZC3H12B, DGKD, PLCB1, TRAPPC9, AVL9, AGBL4, RABGAP1L, RPS6KA2, GPC5, LRMDA, BACE2, SLC6A6, PTPRN2, BBS9, FBXL17, UNC79,
SCFD2, SNAP25, DIDO1, ASIC2, ESRRG, MYH9, RALGAPA2, CAMTA1, ARHGAP26, FAF1, KCNB2, WDFY3, FOCAD, TBC1D22A, RORA, SNX13, GPC6, DST, CTBP2, UBAC2, DPYSL3, GPAT4, ERCC6L2, CEP95, LRRTM4,
PAEP, TNKS, MPRIP, VWA8, STXBP5L, ASAP1, PCMTD1, RIMBP2, CDK5RAP2, UNC80, ANKRD36C, WDR70, ARHGAP9, GULP1, FNIP1, ITSN1, ZCCHC7, TMEM255B, KLHL29, GRB10, GSE1, FAM120B, PRKD1, GPRIN3, SETBP1

Decreased expression (100):
- HSP90AA1 (heat shock protein 90 alpha family class A member 1)
- PTMA (prothymosin alpha)
- CALCA (calcitonin related polypeptide alpha)
- TENM1 (teneurin transmembrane protein 1)
- HSP90AB1 (heat shock protein 90 alpha family class B member 1)
- TOP2A (DNA topoisomerase II alpha)
- CENPF (centromere protein F)
- GAPDH (glyceraldehyde-3-phosphate dehydrogenase)
- HSPD1 (heat shock protein family D (Hsp60) member 1)
- HSP90B1 (heat shock protein 90 beta family member 1)
- FTL (ferritin light chain)
- RPS6 (ribosomal protein S6)
- ENO1 (enolase 1)
- HNRNPA2B1 (heterogeneous nuclear ribonucleoprotein A2/B1)
- PABPC1 (poly(A) binding protein cytoplasmic 1)
- ACTG1 (actin gamma 1)
- STAT1 (signal transducer and activator of transcription 1)
- P4HB (prolyl 4-hydroxylase subunit beta)
- RPS21 (ribosomal protein S21)
- MAP1B (microtubule associated protein 1B)
- RPS8 (ribosomal protein S8)
- FAM162A (family with sequence similarity 162 member A)
- IFI6 (interferon alpha inducible protein 6)
- CPE (carboxypeptidase E)
- EGR1 (early growth response 1)
- NAMPT (nicotinamide phosphoribosyltransferase)
- HSPA5 (heat shock protein family A (Hsp70) member 5)
- PDIA3 (protein disulfide isomerase family A member 3)
- PLOD2 (procollagen-lysine,2-oxoglutarate 5-dioxygenase 2)
- ATP5F1E (ATP synthase F1 subunit epsilon)
- NUCKS1 (nuclear casein kinase and cyclin dependent kinase substrate 1)
- PDIA6 (protein disulfide isomerase family A member 6)
- ERO1A (endoplasmic reticulum oxidoreductase 1 alpha)
- PEG10 (paternally expressed 10)
- HSPH1 (heat shock protein family H (Hsp110) member 1)
- PSMA7 (proteasome 20S subunit alpha 7)
- DSTN (destrin, actin depolymerizing factor)
- RTN4 (reticulon 4)
- PITPNM2 (phosphatidylinositol transfer protein membrane associated 2)
- TAX1BP1 (Tax1 binding protein 1)
- CADM1 (cell adhesion molecule 1)
- ZNF292 (zinc finger protein 292)
- RPL8 (ribosomal protein L8)
- RPL23 (ribosomal protein L23)
- LDHA (lactate dehydrogenase A)
- IGFBP2 (insulin like growth factor binding protein 2)
- KTN1 (kinectin 1)
- SERBP1 (SERPINE1 mRNA binding protein 1)
- ARID4B (AT-rich interaction domain 4B)
- S100A9 (S100 calcium binding protein A9)
- SCG2 (secretogranin II)
- KHDRBS1 (KH RNA binding domain containing, signal transduction associated 1)
- EIF4A1 (eukaryotic translation initiation factor 4A1)
- RAD21 (RAD21 cohesin complex component)
- NCKAP5 (NCK associated protein 5)
- SINHCAF (SIN3-HDAC complex associated factor)
- CALM2 (calmodulin 2)
- REV3L (REV3 like, DNA directed polymerase zeta catalytic subunit)
- EIF5B (eukaryotic translation initiation factor 5B)
- SEPTIN7 (septin 7)
- SMC4 (structural maintenance of chromosomes 4)
- TPT1 (tumor protein, translationally-controlled 1)
- PKM (pyruvate kinase M1/2)
- RPS19 (ribosomal protein S19)
- ISG15 (ISG15 ubiquitin like modifier)
- GPHN (gephyrin)
- ID2 (inhibitor of DNA binding 2)
- NAP1L1 (nucleosome assembly protein 1 like 1)
- POTEF (POTE ankyrin domain family member F)
- RNF19A (ring finger protein 19A, RBR E3 ubiquitin protein ligase)
- CCT6A (chaperonin containing TCP1 subunit 6A)
- ARL6IP1 (ARL6 interacting reticulophagy regulator 1)
- B2M (beta-2-microglobulin)
- G2E3 (G2/M-phase specific E3 ubiquitin protein ligase)
- RPS27A (ribosomal protein S27a)
- SF3B2 (splicing factor 3b subunit 2)
- RPL11 (ribosomal protein L11)
- STMN1 (stathmin 1)
- TUBA1B (tubulin alpha 1b)
- MARCKS (myristoylated alanine rich protein kinase C substrate)
- PTGES3 (prostaglandin E synthase 3)
- SASH1 (SAM and SH3 domain containing 1)
- YWHAB (tyrosine 3-monooxygenase/tryptophan 5-monooxygenase activation protein beta)
- PCSK1 (proprotein convertase subtilisin/kexin type 1)
- NT5C3A (5'-nucleotidase, cytosolic IIIA)
- XRCC5 (X-ray repair cross complementing 5)
- PRRC2C (proline rich coiled-coil 2C)
- RPL31 (ribosomal protein L31)
- RPS3 (ribosomal protein S3)
- RPS25 (ribosomal protein S25)
- ANP32E (acidic nuclear phosphoprotein 32 family member E)
- RPLP0 (ribosomal protein lateral stalk subunit P0)
- CHCHD2 (coiled-coil-helix-coiled-coil-helix domain containing 2)
- CHGB (chromogranin B)
- RPL7 (ribosomal protein L7)
- ECT2 (epithelial cell transforming 2)
- NUP58 (nucleoporin 58)
- CCDC88A (coiled-coil and HOOK domain protein 88A)
- PFN1 (profilin 1)
- CHGA (chromogranin A)
